# Zaleplon-100 mg/kg in Water-Rat-Liver-5d

Organism: Rattus norvegicus
Source: Enrichr library DrugMatrix
Set type: genes differentially expressed in rat or human cells and tissues after a compound
Resource: https://ntp.niehs.nih.gov/drugmatrix/

Up-regulated or higher (303):
Erlin1, Acox1, Abcc2, Tgif1, RT1-Da, Slc22a1, Stbd1, Cyp1a2, Auh, Txn1, Commd5, Lrpprc, Acat1, Ubl3, Mrps33, Nme2, Ndufa3, Depp1, Sumo3, Tmem14c, Psme2, Ankrd13c, Gbe1, Rbis, Rnf139,
Ythdf3, Akr1c14, Commd6, Pef1, Uqcrc2, Tfrc, Hibadh, Fabp1, Wdr13, Rnase4, Trim5, Sik1, Rnls, Ppp1cb, Hexa, Nupr1, Zfp36l2, Rpp14, Tent2, Gck, Kansl1l, G6pc1, Nme1, HSD3B, Hspe1,
Cyp2e1, Asgr2, Pgrmc1, Fgf9, Cpeb4, Map4k3, Ddx27, Adtrp, Nit2, Vdac2, Cyp51, Tmem256, Cxcl9, Hadh, G0s2, Pitrm1, Egr1, Hnrnpm, Acp2, Ube2l6, Diaph1, Dcxr, Fmc1, Mrpl14, Prelid1,
Insig2, Ephx2, Psme1, Dgat2, C1galt1c1, Mgst1, Mpc1, Tmem150a, Clpx, Acly, Tm9sf2, Pcbp1, Atp5mc3, Zfp36l1, Map2k5, Fos, Acaa2, Serpina10, Mbl1, Ppcs, Ehhadh, Hrg, C1h19orf12, Furin, Pck1,
Nubp1, Sub1, Cyp2c11, Emc3, RGD1564906, Cfi, Atp1b1, Timm8a1, Atp5f1a, Wapl, Chac1, Chmp5, Lrp11, Stat2, Cyp2c22, Selenof, Snrpel1, Hadhb, SULT1C1, Cyp3a23-3a1, Sdf4, Ifrd1, Tprg1l, Afg3l2, Pex13,
Stat1, Tmem223, Ndufb8, Maob, Nfe2l2, Psme4, Gpbp1, Txndc15, Hmgcs1, Rab6a, Ece1, Tmem183a, Itpa, Gamt, Shmt2, Pnrc1, Rpl23, Bltp1, Cox5a, Cope, Atg12, Abat, Gnpnat1, Slc38a2, Comt,
Enc1, Herpud1, Med21, Lcat, Mal2, Aldh3a2, Ppp1r3c, Vmp1, Ccl2, Mrpl53, Ctsc, Dhtkd1, Acaa1b, Slc25a25, Pnp, Asic3, Cept1, Ssx2ip, Pbld1, Actr10, Rab11a, St3gal6, Cpq, Park7, Bag3,
Rbm39, Azgp1, Psmd5, Zfp36, Ebp, Selenop, Tsku, Alb, Havcr1, Upb1, Pnpt1, Gstm1, Gsta3, Lamtor2, Eif5, Aifm1, Tfam, Rpl39, Cyp3a18, Cmbl, Vim, Tat, Rfc1, Dusp11, Tram1, Cpb2,
Slc27a2, Dpyd, Dstn, Rbbp7, Emc10, P4hb, Tbca, Tmed2, Klf6, Kctd6, Btg2, Srsf11, Dus1l, Crb3, Gadd45a, Pmpca, Slc19a2, Ndfip1, Slc2a2, Hebp1, Serpina11, Cops9, Hao2, C4bpa, Cops4,
Acsl4, Irf1, Timm13, Tyrobp, LOC302085, Acadm, Nudt7, Timm10, Itih4, Il1a, Pah, Akr7a3, Dnpep, Slc22a18, Slco2b1, Slc10a1, Tmem205, Napg, Cxcl10, Baat, LOC100910973, Psmb7, Tgoln2, Cggbp1, Mgat4b,
Lamp1, Oaf, H1f0, Plekhb1, Ier2, Pgam1, Tmt1a, Inmt, Ugt2b15, Ephx1, Adamts1, Fahd2a, Anxa1, Mrps23, Cyb5a, Ahcy, Rpl12, Psmb9, Os9, Akr1d1, Sar1b, Jun, Fasn, Sephs2, Hspb8,
Cox7b, UGT1A6, Chchd3, Cxcl1, Clk4, Adora3, Atf3, Cyp2a2, Cxcl11, Cdc50a, Spag9, Cbfb, Rida, Cyp2c6, Decr1, Tmed7, Bkgd, Gsta2, Cth, Arl6ip5, Echdc2, Aasdhppt, Gclc, Hspa8, Gucy1b2,
Cyp7a1, Id2

Down-regulated or lower (297):
Mpst, Haao, Fabp7, Cela1, Tst, Serpina3n, Sdc2, Rbp1, Fth1, Tspan31, Apoc1, F10, Pgap6, Ak3, Acox2, Idh3g, Fam98a, Fcna, Fgb, Osgin1, Rarres2, Spp2, Rraga, Cxxc5, Vtn,
Adh1c, Atp5f1d, Nit1, C18h18orf32, Nr1h3, Mdh2, Jagn1, Mrpl27, Hal, Acsl1, Sparc, Slc40a1, Stard10, Rexo2, RGD1561181, Tardbp, Fetub, Rrp7a, Rps8, Atp5f1c, Ftcd, Slc25a20, Pc, Lamp2, Gars1,
Syvn1, Rnf5, Cp, Uqcrh, Slc25a30, Bach1, Scoc, Rpl35a, Tars1, Ltn1, Ccdc47, Rps15, Mavs, Slc66a2, Erp29, Gspt1, C3, Snw1, Apoe, Hnrnpk, Cox19, Lage3, Pecr, Mrps7, Pccb,
Banf1, Ndufs7, Hhex, C1qb, Rad23b, Gadd45gip1, Kmo, Serp1, Sqor, Rps3a, Mvk, Sult2a1, Eci3, Mrps24, Gc, S100a16, Rdh11, Tubb4b, Cd302, Agt, Cxcl12, Atp5pb, Stmn1, Ttc1, Fcgrt,
Plbd2, Pts, Mrps35, Tpt1, Klf9, Pmvk, Tmem97, Amfr, Ldhal1, Bzw1, Ei24, Cisd1, Mrpl17, Stap2, Aif1, Cideb, Proc, Eif3g, Psmc5, Rpl32, Apoa2, Mrps14, Clu, Csrp1, Stt3b,
Pon1, Psma6, Marchf6, Hbs1l, Ssna1, Eif2s2, Ufsp2, Coa4, Tuba1b, Hsd17b6, Acadl, Icam1, Akr1a1, Cavin3, Mat1a, Vegfa, Gnmt, Sdhb, Lypla2, Mrps28, Asb8, Btf3, Coa5, Vps29, Smad5,
Wbp2, Psma1, Ywhag, Hp, Srd5a1, Rps19, Cd1d1, Rpl6, Dhrs1, Gne, Atp2b1, Hmgn1, Grhpr, Dusp2, Adprs, Kcna2, Lrp1, Dohh, Rps6, Nme3, Msrb1, RGD1565157, Manf, Psmg1, Kynu,
Psmd6, Isca2, Stac3, Rnf10, Ethe1, Hspa5, Pdcd6, Rab5if, Clec4f, Mrps16, LOC679725, Ldha, Iah1, Ces1c, Tmem176a, Gstt3, Plpp3, Pttg1ip, Gldc, Selenow, LOC366772, Ca3, Enpp2, Lamtor1, Pigr,
Gjb1, Cib1, Rpl10a, Prodh2, Hmga2, Uqcc2, Apcs, Slpi, Yipf1, Glod5, Ccl6, Rpl29, Itih3, Sars1, Ndufaf8, Mrfap1, Retsat, Ssr2, Pxmp4, Sdf2l1, Ang, Stmp1, Serpina3c, Phlda3, Pfkfb1,
Usp5, Bud31, Mrpl52, C1qbp, Glul, C4bpb, Ammecr1l, Cops6, Apoa1, Hacl1, Calm2, Prdx1, Nlgn2, Akap4, Ddc, Mrpl30, Khk, Sigmar1, Mcrip2, LOC498277, Mpnd, Adi1, Lman1, Wfdc2, Cdc42,
Papss2, Nipsnap1, Rcl1, Esd, As3mt, Apoa5, Eif4g2, Fmo1, Abcb11, Tmem50a, Etfb, Nrep, Atp6v1c1, Psmc4, Tomm22, Ttn, Pabir1, Abcc6, Tsc22d1, Tmem126a, Bnip3l, Rab38, Bsg, Pxmp2, C9,
Sult1e1, Prdx2, Mtch2, Immt, Mrps9, Pemt, Snx5, Trir, Pgk1, Masp1, Creld2, Cbs, Taldo1, Asgr1, Rps10, Cdo1, Clp1, Tubb5, Creg1, Arg1, Fads1, Eef1b2
